# Loperamide (hydrochloride)_SHP-77

Organism: Homo sapiens
Source: Harmonizome dataset Tahoe Therapeutics Tahoe 100M Perturbation Atlas
Set type: drug perturbation
Association: gene-drug perturbation associations by differential expression of gene following drug perturbation
Measurement: gene expression by RNA-seq

Loperamide (hydrochloride) perturbation in SHP-77 cell line (Tahoe Therapeutics)

Increased expression (100):
HSP90AA1, RPL35A, CACNA1A, CENPF, FHIP1A, HILPDA, CA8, HDAC9, ASCL1, IGFBP2, VIM, ERRFI1, RPS6, AGMO, FAM162A, RIT2, ADGRL2, PARK7, IGF2BP2, PSMA7, DNAJC8, EGR1, FTH1, MGAT4C, CSTB,
HSPD1, BDKRB2, ATP8B1, DHFR, BNIP3, CD55, GPRC5A, SLC2A3, ANKRD26, SLCO3A1, LAMB3, RP9, CWC22, AKAP12, BHLHE40, RPS7, DNAH5, MAP3K20, LIMA1, COX7C, DPM2, CCDC112, MRPL21, UACA, CRB1,
VCL, ITGA6, UGDH, SRP9, CDH10, YAP1, PPIP5K1, SLC17A5, HES6, ANKRD33B, RPLP0, PFDN4, TSC22D2, MED30, CA9, PPP1R3C, PARG, TPCN1, ADAMTS6, PTGR1, BCAS2, PLS3, THAP6, ANKRD37, PHACTR2,
RPL21, RAB3IP, ITGA5, ZNF143, LAMC2, KLHL23, S100A10, GADD45GIP1, SAMD11, DCTN3, CD44, SPARC, SEMA3A, GPR63, BAG3, TTF1, UQCR10, OSMR, CEBPD, SEC24D, HLA-B, CABP7, RAI14, CYP1B1, RAB31

Decreased expression (100):
- PDE10A (phosphodiesterase 10A)
- NALF1 (NALCN channel auxiliary factor 1)
- VGF (VGF nerve growth factor inducible)
- ENO1 (enolase 1)
- LOC112694756 (uncharaterized LOC112694756)
- PRKDC (protein kinase, DNA-activated, catalytic subunit)
- GAPDH (glyceraldehyde-3-phosphate dehydrogenase)
- HNRNPA2B1 (heterogeneous nuclear ribonucleoprotein A2/B1)
- HSP90AB1 (heat shock protein 90 alpha family class B member 1)
- UBC (ubiquitin C)
- SGIP1 (SH3GL interacting endocytic adaptor 1)
- EEF2 (eukaryotic translation elongation factor 2)
- RPS27A (ribosomal protein S27a)
- HUWE1 (HECT, UBA and WWE domain containing E3 ubiquitin protein ligase 1)
- SNAP25 (synaptosome associated protein 25)
- EIF4A1 (eukaryotic translation initiation factor 4A1)
- GPC6 (glypican 6)
- MYH9 (myosin heavy chain 9)
- MCL1 (MCL1 apoptosis regulator, BCL2 family member)
- TENM1 (teneurin transmembrane protein 1)
- SMYD3 (SET and MYND domain containing 3)
- SMOC1 (SPARC related modular calcium binding 1)
- PTMA (prothymosin alpha)
- CTNNA1 (catenin alpha 1)
- ADARB2 (adenosine deaminase RNA specific B2 (inactive))
- PEG10 (paternally expressed 10)
- DNAJC5 (DnaJ heat shock protein family (Hsp40) member C5)
- PLCB1 (phospholipase C beta 1)
- PABPC1 (poly(A) binding protein cytoplasmic 1)
- HSP90B1 (heat shock protein 90 beta family member 1)
- HSPA5 (heat shock protein family A (Hsp70) member 5)
- PDIA6 (protein disulfide isomerase family A member 6)
- HNRNPU (heterogeneous nuclear ribonucleoprotein U)
- RIMS2 (regulating synaptic membrane exocytosis 2)
- SPTBN1 (spectrin beta, non-erythrocytic 1)
- SFPQ (splicing factor proline and glutamine rich)
- PCBP2 (poly(rC) binding protein 2)
- PKM (pyruvate kinase M1/2)
- NCOR1 (nuclear receptor corepressor 1)
- TRIO (trio Rho guanine nucleotide exchange factor)
- ACTG1 (actin gamma 1)
- MATR3 (matrin 3)
- TPM3 (tropomyosin 3)
- PCSK1 (proprotein convertase subtilisin/kexin type 1)
- FGF14 (fibroblast growth factor 14)
- CALCA (calcitonin related polypeptide alpha)
- FUS (FUS DNA/RNA binding protein)
- YWHAE (tyrosine 3-monooxygenase/tryptophan 5-monooxygenase activation protein epsilon)
- SMC1A (structural maintenance of chromosomes 1A)
- RPS3 (ribosomal protein S3)
- MARCHF6 (membrane associated ring-CH-type finger 6)
- CAMTA1 (calmodulin binding transcription activator 1)
- NIPBL (NIPBL cohesin loading factor)
- POLR2A (RNA polymerase II subunit A)
- NCKAP5 (NCK associated protein 5)
- PSD3 (pleckstrin and Sec7 domain containing 3)
- NAP1L1 (nucleosome assembly protein 1 like 1)
- RPH3AL (rabphilin 3A like (without C2 domains))
- AUTS2 (activator of transcription and developmental regulator AUTS2)
- MDGA2 (MAM domain containing glycosylphosphatidylinositol anchor 2)
- MED13L (mediator complex subunit 13L)
- NDRG1 (N-myc downstream regulated 1)
- NRG1 (neuregulin 1)
- RERE (arginine-glutamic acid dipeptide repeats)
- PTPRN2 (protein tyrosine phosphatase receptor type N2)
- FAF1 (Fas associated factor 1)
- STC1 (stanniocalcin 1)
- FAT1 (FAT atypical cadherin 1)
- XRN2 (5'-3' exoribonuclease 2)
- P4HB (prolyl 4-hydroxylase subunit beta)
- TENT5A (terminal nucleotidyltransferase 5A)
- IGF1R (insulin like growth factor 1 receptor)
- PRRC2B (proline rich coiled-coil 2B)
- AGAP1 (ArfGAP with GTPase domain, ankyrin repeat and PH domain 1)
- IGF2BP3 (insulin like growth factor 2 mRNA binding protein 3)
- PTK2 (protein tyrosine kinase 2)
- DST (dystonin)
- PPP6R3 (protein phosphatase 6 regulatory subunit 3)
- PELI2 (pellino E3 ubiquitin protein ligase family member 2)
- CADM1 (cell adhesion molecule 1)
- ARB2A (ARB2 cotranscriptional regulator A)
- MACF1 (microtubule actin crosslinking factor 1)
- PDE4D (phosphodiesterase 4D)
- PRPF8 (pre-mRNA processing factor 8)
- RORA (RAR related orphan receptor A)
- NBAS (NBAS subunit of NRZ tethering complex)
- PCBP3 (poly(rC) binding protein 3)
- SET (SET nuclear proto-oncogene)
- CHD7 (chromodomain helicase DNA binding protein 7)
- GPHN (gephyrin)
- ASH1L (ASH1 like histone lysine methyltransferase)
- ROBO1 (roundabout guidance receptor 1)
- CALR (calreticulin)
- APP (amyloid beta precursor protein)
- XRCC5 (X-ray repair cross complementing 5)
- SLC7A2 (solute carrier family 7 member 2)
- PCCA (propionyl-CoA carboxylase subunit alpha)
- ANKHD1 (ankyrin repeat and KH domain containing 1)
- RNF213 (ring finger protein 213)
- TNKS (tankyrase)
